Organism: Homo sapiens
Source: Enrichr library LINCS L1000 Chem Pert
Set type: genes differentially expressed after treatment with a drug or compound
Resource: https://clue.io/

Up-regulated or higher (43):
NRP1, DCN, ERBB3, NCOA2, RPS4Y1, RAD21, PDGFD, CDKN1B, PDGFRA, MMP7, PLCB1, MKNK1, SERPING1, MYO6, GPNMB, SPINK1, KDM5A, IPO13, SERPINF1, PLAT, GLUL, PDGFRL, MOXD1, CD163, MGP,
A2M, MTUS1, PSD3, KLF9, HSD17B11, CDK19, SESN1, VAV3, TOP2A, TUBA1A, CEBPD, EPS8, ZNF217, ARID5B, RNASE1, ABHD4, TLE1, STAB1

Down-regulated or lower (40):
ADAM19, ADM, AK4, BANK1, C6orf62, CD24, CDC25A, CDKN1A, CKB, CXCL13, CXCL8, DNAJB1, DUSP5, EPHA2, FOSL1, GADD45A, GJA1, GTPBP4, HACD1, HBD, HES1, ICAM1, IDO1, JMJD6, JUNB,
KLF10, KRT6A, LAMP3, LRP8, LTF, MAK16, MAT2A, NPR3, NQO1, NXT1, PHLDA2, PPBP, PPIF, S100A12, SERPINB1

Set: LJP005 BT20 3H-BYL719-3.33
